Organism: Homo sapiens
Source: Enrichr library L1000 Kinase and GPCR Perturbations
Set type: genes differentially expressed after knockdown, knockout, mutation or overexpression of the named gene
Resource: https://clue.io/

Up-regulated or higher (300):
DUX4L8 GAPDH DGCR6L CGRRF1 TPT1 ZBTB17 LAGE3 GNB1L RPLP2 ITGA9 HLA-DPB1 RBL2 RAD51B SMAD6 CCR1 POLRMT STK17B ARMH3 UST MKNK2 KCNK5 SLC7A6 ATP8B1 ACTL7A CRACDL
ADORA3 POU3F4 VCPKMT CYTIP LTN1 BCO1 TNFSF18 POLR3F KHDC1L TSPAN2 CAV3 WDR33 AIM2 RPS10 DHX34 ZNF227 HHLA2 ZMYM1 CEP164 OBP2A TRPC3 RBM26 MOSPD1 MAP2K7 CELSR3
VPREB3 LPL BRD4 PDE11A LCT EMC8 PPM1A KNL1 NOCT RHOC GABRA3 RNASEL PRKCQ ECE2 JAG2 TANK CUL9 CUL7 STAT3 TRPM6 MIA2 TTLL1 MGAT5 MTF1 CLIC2
NRG2 ZNF552 MFAP1 ARMC9 TTLL5 SLC49A3 PHEX TMPRSS6 PPY2P ZNF426 URB1 P2RX2 PDCL IREB2 TRIM5 GNB5 FSTL4 UBASH3A ZNF234 ATXN3 EXOSC5 IST1 TERT ZNF778 SEC24D
FPGT TEX41 SLC39A9 FAM76A UFL1 TMA16 CD68 RTN2 PDCD1 ST14 PYGO1 RFX1 NCOA3 CLEC4E THAP3 ZNF419 NFKB2 TYW1 POFUT2 CASP9 LRRC19 SIRT3 GPR31 IL18BP HSD3B2
PAX3 AQR IFNA2 MILR1 ARHGEF12 TBX1 RFPL3 CEACAM6 TSR1 RPL4 VENTX NUMA1 MTCH1 ZKSCAN5 C2orf42 OR3A2 ST3GAL4 SEC14L3 KCNA6 LOC257152 SLC28A1 SACK1E F2RL2 EPPIN GNL3LP1
STK10 HYAL4 RINT1 WIPI1 HUS1 FICD KHDRBS1 CHRNB3 ZC3H7B UBE2K RAB40A RPL6 STX4 KIT CASP10 HECA RAPSN NDUFAF7 CBARP RPL7A PKNOX2 PDE7B SKA1 ZBTB38 USP6
RPS3A FCAR CSF1R SCN9A EHHADH HYDIN TACR1 RPS25 FAM224A EDN2 MED9 GRIN2B ELL2 COL4A3 TBC1D29P SLCO1A2 ITGB1 MSR1 BIN3-IT1 ARSL OPHN1 ATP2B3 PRPF8 PDE4DIP NEURL1
HNRNPUL1 YARS1 SOX1 IRAK4 MKRN7P RPS6 CD226 H2BC15 PSME4 EXOSC4 PRIM2 L3MBTL1 PADI4 MAML3 LRRC32 NR5A1 DGKB LINC00472 RALGAPB LHFPL2 HMGN3 WIZ IKZF5 BCAP29 ART1
ZNF274 CLOCK ANGPT4 COX4I1 CREBZF ZCCHC4 RPL7 STIM1 PHKG1 COL19A1 EML1 TEKT2 PRKD1 PRLH FLJ42627 CYP4F8 TAS2R14 CA5BP1 ZC3H11A RPL26 SIGLEC8 ZNF783 SCAI AADAC HOXB8
PTPRJ GOLGB1 SNAI1 LOC100131510 ZSWIM1 PGP PIK3R3 GSG1 MAGEB3 TJAP1 NLRP1 GIPR IFNA6 KLK14 RNF40 FNDC11 INE1 ACKR2 GADD45GIP1 DCAKD TICAM1 LY6G6E RPL27 ATG10 FOXD3
FUBP1 BCL3 SARS1 CRYGA PWP2 CHRNB4 ANKRD12 ZNF34 TCP10L KLHL29 CBX8 DRD2 BLZF1 FOXL2 APOBR DHRS9 M6PR CDK5RAP1 ZFTRAF1 N4BP1 H3-4 ZNF440 PDGFA PGAP1 SH2D3C

Down-regulated or lower (300):
NPR2, MOSPD3, C3orf18, YIF1B, ENO1, SNRNP35, GDAP1L1, BRD1, PPP1R2, OCLM, CXCR1, PRC1, APOF, KRR1, P3H3, MTMR1, SAC3D1, ITGA6, APOL2, DCP1A, CENPO, APPBP2, TRIM10, CA5A, TRIM27,
PAK1, TLE6, SMYD2, FCN3, COPS6, OCM2, ZNF646, HIVEP3, VDAC1, LORICRIN, PRAF2, CAPNS1, KIFC3, DDX43, PSEN2, HAUS5, SBSPON, OTC, ZNF208, TRMT61B, EFCAB6, SEMA6C, KDM1A, DYNC1H1, PAK2,
PSMB8, BMPR1B, RNPEPL1, MNX1, PATZ1, DLK2, HAGH, DOK2, SMARCC1, MRPL4, LOC440792, MFF, TLX2, EPB41, GNAT2, TPPP3, HSF2, SCGB1D2, OR2F1, PELO, ITGB3, WTAP, GVINP1, GSDMD, POU6F1,
WDR83OS, NDRG3, NELFE, PDZD7, MTMR4, RAB27A, HACD3, NPTXR, NHEJ1, ARHGEF16, GAGE1, DIAPH1, THTPA, PLXNA1, IFT52, RAMP1, CRYGC, MARCHF5, FAM66D, LINC00312, BORCS8, FETUB, KIAA0485, PSMD1, GNB2,
TBC1D5, CLSTN3, SIX5, TYW2, ULBP1, TSPO2, CNPY4, SLC52A1, CDC73, RNF208, OSBPL11, CCNB1IP1, PA2G4, NMUR1, ITFG1, MAB21L4, RHOF, CCDC22, ERLIN1, CNGB3, RCE1, DUSP3, IDH3B, PTPN6, VPS41,
NXN, GATC, MAP6D1, TLCD3A, TGFBRAP1, ZKSCAN7, PIGQ, DENND5B, GRIN2C, LHFPL6, AGBL2, OR1F2P, NOVA2, CFAP46, FAABTP, RAD51D, ANKMY1, MDM4, CLCN1, TBK1, OLFML1, INF2, FUZ, PNPLA3, NCAPH,
ZYX, WDR4, CBL, NUP153, FOCAD, PES1, MAGI1, DEFA6, RFXAP, PRRC1, ZNF506, PCYT1B, INVS, LINC02249, SRPK1, LOC254896, CACNG4, PEX6, AGRN, PHF2, NLGN1, XRCC4, LRRC14, RRP9, URGCP,
PRPH, LINC01565, KLRD1, RABGGTA, EYA3, EPHA2, ZMAT5, REEP2, CYP2B6, FBXL8, GTF2A2, GART, FGF6, RAMP2, ANXA2P1, CBX7, CCN1, SLC35C1, ZWINT, GMDS, MINPP1, ANTXR1, HNF4G, SMAD9, PKMYT1,
TXNL4A, LIM2, NCOA2, EIF4G3, PGRMC1, NF2, PAX9, ATP5PD, CCT5, FUT9, DPP3, TPM1, CCSER2, GSTM2, UPF3A, ZNF257, AAAS, CYP1A2, ENTPD2, MTHFS, MBL2, CUTC, BRMS1, NDUFA7, DVL1,
SDK2, TPM2, JRK, FEV, CNOT8, DOHH, MUS81, ZBTB39, PTCD1, CASR, INTS6, NR1I3, VSX1, KDM8, POLG, DRAM1, FGF18, GABRG3, CCDC92, PAWR, OS9, POGLUT1, PLBD1, PMPCB, LGR5,
MYH13, ZSCAN16, PRIM1, VPREB1, CAPN5, ZMAT4, TFDP1, KAZN, ARHGEF5, VIM, STMN3, TBC1D19, RNF146, SAMD14, SIRT6, MAST2, RNF5, MTARC2, AZGP1P1, TRMT13, ONECUT2, ZNF629, SETBP1, XRCC1, CDK13,
SFRP5, MIPEP, TMEM121, DYRK2, TUBA1A, MFSD1, FLJ11710, FGB, TREH, JAK3, POLD1, FYCO1, ANXA2, ENOPH1, DNAJC6, SULT4A1, CCN2, KIAA0040, SYNGR1, MAPK8IP2, ITGA7, ROM1, APBB1, HP1BP3, TBKBP1

Set: GPR112 knockdown 96h HA1E
